Organism: Rattus norvegicus
Source: Enrichr library SysMyo Muscle Gene Sets
Set type: genes differentially expressed in disease samples or models against controls
Resource: http://sys-myo.rhcloud.com/

Down-regulated or lower (9):
Hsd17b12, Erp29, Plcd4, Lum, Sgk1, Scd, Srpx, Tagln, Hbegf

Gene list: MGS84 Rat gastrocnemius dexamethasone v untreated PMID 14618091
Study: PMID:14618091
